4-Hydroxynonenal 5283344 human GSE2397 sample 3081
Homo sapiens, Enrichr library Drug Perturbations from GEO

Study: GSE2397
Set type: genes differentially expressed after treatment with a drug or compound
Resource: http://www.ncbi.nlm.nih.gov/geo/

Up-regulated or higher (346):
ABCE1, ABHD14A, ABHD3, ACADM, ACADVL, ADI1, ADSL, AHSA1, AIDA, AK1, ALAS1, ALDH2, ALG8, AMD1, ANXA2, ANXA7, ARPC3, ARRDC3, ATP5IF1, ATP5ME, ATP5MF, ATP5MG, ATP5MJ, ATP5MK, ATP5PD,
ATP5PF, ATP6V0C, ATP6V0D1, ATP6V0E1, ATP6V1A, ATP6V1F, B4GALT5, BCAP31, BEX3, BLCAP, BLOC1S2, BLVRB, BOLA2, BOLA3, BRIX1, C11ORF48, C12orf57, C19orf53, C1QBP, CBR1, CCT3, CD63, CDC123, CDC26, CDC37,
CDK2AP1, CHCHD1, CHCHD10, CHCHD3, CHUK, CIAO2B, CLIC1, CLU, COX16, COX6B1, COX7A2, COX7C, CTSL, CYBA, CYTOR, DAD1, DANCR, DBI, DCTPP1, DCUN1D5, DCXR, DDX39A, DNAAF3, DNAJA1, DNTTIP2,
DYNLL1, EBPL, ECHDC1, ECHS1, EIF6, ELOF1, EMC4, ENOPH1, EPB41L4A-AS1, FKBP11, FTH1, FTH1P5, FTL, FUCA2, GABARAPL2, GADD45A, GBA1LP, GMNN, GNL3, GNPDA1, GSTO1, GSTP1, GUK1, H2AC19, H2BC12,
HARS1, HDAC1, HES6, HMGN1, HMGN2, HMOX1, HNRNPDL, HSBP1, HSPA1B, HSPB1, HSPE1, HTATIP2, ID3, IFI30, IFITM2, IFITM3, IFNGR2, IMP3, IPO7, ISCU, ISG15, KDELR1, KRT10, LAMTOR1, LAMTOR4,
LAPTM4A, LGALS1, LGMN, LOC100507455, LOC728825, LSM7, MAPKAPK3, MAPRE1, MAT2A, MDH2, MDK, MFSD1, MGST1, MIF, MORF4L1, MRFAP1L1, MRPL24, MRPL27, MRPS21, MRPS27, MRPS28, MTPN, MTX2, MYL6, MZT2A,
MZT2B, NAA50, NABP1, NAE1, NDUFA1, NDUFA13, NDUFA3, NDUFB2, NDUFB3, NDUFB5, NDUFB9, NDUFC2, NDUFS6, NEAT1, NEDD8, NHP2, NIT2, NME1, NPC2, NQO1, NQO2, NSA2, NT5C3B, NTMT1, NUCLEOLIN,
NUDT5, NUP35, OAZ1, OCIAD2, ODC1, OST4, OTUD6B, PARP1, PDZD11, PEPD, PFDN5, PHB1, PHLDA2, PHYH, PKM, POLE3, POLR2B, POLR2H, POLR2K, POMP, PPA1, PPP1CA, PPP2R1A, PRDX1, PRDX4,
PRDX5, PRDX6, PRELID1, PRPF19, PRR13, PSAP, PSMA6, PSMB3, PSMB4, PSMB5, PSMB6, PSMB7, PSMC1, PSMC2, PSMC5, PSMC6, PSMD11, PSMD4, PSME2, PSMG1, PTDSS1, PTGES3, PTP4A1, RAB1A, RAB5IF,
RAB6C, RABAC1, RABGGTB, RARS1, RBX1, RFK, RHOC, RNASEK, ROMO1, RPL14, RPL18AP3, RPL23, RPL24, RPL28, RPL29, RPL34, RPL36AL, RPL4, RPL5, RPL6, RPL7L1, RPLP0P6, RPN1, RPS14P3, RPS19,
RPS29, RPS3, RPS7, RRS1, S100A13, S100A2, SBDS, SEC11C, SEC61G, SELENOF, SEM1, SERPINE1, SF3B6, SFN, SFTA1P, SKP1, SLC25A32, SLC25A6, SLC38A5, SLC4A2, SLC5A6, SLIRP, SMAGP, SMURF2, SNHG17,
SNHG32, SNRPB, SNRPD1, SNRPD2, SNRPF, SNRPG, SNX3, SPAG1, SRP14, SRSF1, SSNA1, SSR2, STT3A, SUMO2, SYNGR2, TAGLN, TALDO1, TATDN1, TBC1D14, TCEAL9, TFRC, TIGAR, TIMCC, TIMM8B, TIMP1,
TM9SF2, TMBIM1, TMCO1, TMED2, TMEM123, TMEM147, TMEM14C, TMEM167A, TMEM183BP, TMEM205, TMEM208, TMEM258, TMEM38B, TMSB10, TMX2, TNFRSF12A, TOMM5, TOMM6, TRAM1, TRAPPC3, TRMT112, TRMT5, TUBA4A, TUBB2A, TXN,
TXNRD1, UBB, UBL5, UFC1, UFD1, UHRF1, UNG, UQCR11, UQCRB, UQCRFS1, USP32P2, VAT1, VDAC2, VPS4B, XPO1, YWHAG, ZC3HAV1L, ZFAS1, ZMPSTE24, ZNHIT1, ZWINT

Down-regulated or lower (254):
DARS1, MTHFD2, COLCA1, KPNA2, CCT8, LDHA, GNAS, RPS6, CCNG1, GARS1, HNRNPA1, PEX5, COX6C, H1-0, ATF4, EEF1G, H3-3B, MT1HL1, TSPO, ILF2, RPS15, RPL30, ISOC1, SSR3, KIF14,
IER2, MT-CO2, CCNB1, BCL2A1, RNF20, HMGA1, NPDC1, H3P6, ERH, S100A11, RPL36, ANP32B, GLUD1, GIPC1, SLC1A5, MGLL, SLC7A5, PBK, RPS8, NUF2, GNB1, TXNIP, FOXM1, PCLAF, PPP1CC,
CDCA8, PLSCR3, BUB1B, EIF1, DEK, YWHAB, PSMG2, GINM1, DLGAP5, MT1E, ACTG1, SRPRA, PTMAP5, HMGB1, APOBEC3B, NACA4P, CCNA2, ATP1B3, RPLP0, HMGB2, TGFB1I1, MARCKSL1, EPRS1, SPAG5, SETP4,
NSMCE2, SRP9, CARS1, VBP1, MT1H, LIX1L, PSAT1, YWHAE, DDIT4, LCP1, HNRNPUL1, SLC35B1, HERPUD1, RHOA, GPX1, CLIC4, PRPF8, SLC25A5, CYFIP1, PSMD14, MT2A, YARS1, ASNS, RPL8, EGR1,
FABP5, TMA7, RPL19, PRR11, NMU, TOP2A, HSP90AA1, PTTG1, CEBPB, CDC20, MCM7, DYNC2I2, DDX39B, RPL23A, IRAK1, HMGB3P1, PRC1, ALDH9A1, SHMT2, VKORC1, LBR, SLC25A3, MYL12A, MRPL3, PABPC3,
SDHAP1, NCAPD3, CKAP5, RPS11, TUBA1C, RPL38, SLC7A11, NOA1, HEBP1, PAPSS1, BAG6, MT1G, MRPL37, ALDOA, VPS28, SNRPA, PCK2, ANXA2P2, PTPRO, SESN2, MKNK2, FXYD5, ANXA1, RPL39, CCN1,
TPT1, SMIM19, ATP5F1D, SMC3, PMAIP1, CALM2, FOSL1, TUBB, POLD1, PPP1R18, UAP1, RAN, PABPC1, FOLR1, EIF4H, DSG2, SDCBP, IMMT, RPL13AP6, LOC100505497, UBE2C, ETFA, RPN2, RPS3A, HNRNPA3,
GPI, TRMT11, HAUS1, PPIA, LOC100507328, TCP1, CKS2, CS, KIF2C, RPL35, PLK1, RPL27, NBPF10, NUSAP1, RPL41, RPS25, NCOA4, ARL6IP1, RAD21, MDH1, RPL32, ESPL1, TPM4, MSMO1, EIF2S2,
PABPN1, CCT2, CDKN3, MYH9, EIF2S3, CCT7, NEK2, RPS5, EIF4EBP1, RBMX, CYP51A1, ATP5PO, RPL27A, SGO2, KIF4A, UBE2S, RPS23, RUMY4, DEPDC1, SET, EFL1, TPX2, SOD1, TMSB4X, AARS1,
NARS1, PSMA4, NOP53, ACTB, SLC38A2, PSMD1, MT-ND2, HNRNPA2B1, HSP90AB1, CTH, SH2B3, MT1F, HNRNPL, PFN1, CCNH, RTRAF, PLOD3, SELENON, GNG5, MALAT1, RPS2, LRRC47, DTL, SNRPD3, MT-CO1,
PHF10, SUN3, PCBP1, MT-ND3
